Gene list: LJP005 HCC515 24H-foretinib-3.33
Species: Homo sapiens
Database: Enrichr library LINCS L1000 Chem Pert
Set type: genes differentially expressed after treatment with a drug or compound
Resource: https://clue.io/

Up-regulated or higher (57):
CFB, CCNG2, ACSL1, ABAT, PSAP, LDLR, PPBP, PGAP3, TPBG, NCALD, NEBL, AKR1C3, BEX1, SNX11, F8, LGALS1, FAXDC2, MAGED2, HBB, RND3, CST3, SCGB1A1, SERPINA1, IFI6, HMOX1,
BCL2A1, KRT23, H2BC21, ZNF185, H1-2, MXI1, ARHGEF3, AZGP1, PLEK, PIK3IP1, BST2, EGR1, SPINT2, H2BC5, IFIT1, VDAC1, PLAAT3, BEX4, H2AC6, CD36, H2AC8, SORL1, GRAMD1C, SCD, PLCB1,
SAT1, PRUNE2, MSMO1, COBL, FARP1, H2BC8, MCTP1

Down-regulated or lower (47):
- CADM1 (cell adhesion molecule 1)
- CCNE2 (cyclin E2)
- CD44 (CD44 molecule (IN blood group))
- CDC25A (cell division cycle 25A)
- CDC6 (cell division cycle 6)
- CENPU (centromere protein U)
- CXCL14 (C-X-C motif chemokine ligand 14)
- DDX21 (DExD-box helicase 21)
- DDX3Y (DEAD-box helicase 3 Y-linked)
- DESI2 (desumoylating isopeptidase 2)
- DTL (denticleless E3 ubiquitin protein ligase adapter)
- ETS2 (ETS proto-oncogene 2, transcription factor)
- FABP5 (fatty acid binding protein 5)
- FEN1 (flap structure-specific endonuclease 1)
- GFPT2 (glutamine--fructose-6-phosphate transaminase 2)
- GINS2 (GINS complex subunit 2)
- HELLS (helicase, lymphoid specific)
- HES1 (hes family bHLH transcription factor 1)
- HNRNPAB (heterogeneous nuclear ribonucleoprotein A/B)
- ID3 (inhibitor of DNA binding 3)
- IGFBP3 (insulin like growth factor binding protein 3)
- IKZF1 (IKAROS family zinc finger 1)
- IL1R2 (interleukin 1 receptor type 2)
- KLF10 (KLF transcription factor 10)
- MCM2 (minichromosome maintenance complex component 2)
- MCM3 (minichromosome maintenance complex component 3)
- MCM4 (minichromosome maintenance complex component 4)
- MCM5 (minichromosome maintenance complex component 5)
- MCM6 (minichromosome maintenance complex component 6)
- MICAL2 (microtubule associated monooxygenase, calponin and LIM domain containing 2)
- MMP12 (matrix metallopeptidase 12)
- MSH6 (mutS homolog 6)
- OLFM4 (olfactomedin 4)
- PCLAF (PCNA clamp associated factor)
- PHTF2 (putative homeodomain transcription factor 2)
- PTGER4 (prostaglandin E receptor 4)
- RBM25 (RNA binding motif protein 25)
- RNF138 (ring finger protein 138)
- RRM2 (ribonucleotide reductase regulatory subunit M2)
- S100A2 (S100 calcium binding protein A2)
- S100A7 (S100 calcium binding protein A7)
- SLC25A32 (solute carrier family 25 member 32)
- SMC2 (structural maintenance of chromosomes 2)
- SPINK1 (serine peptidase inhibitor Kazal type 1)
- TPR (translocated promoter region, nuclear basket protein)
- VRK1 (VRK serine/threonine kinase 1)
- ZWINT (ZW10 interacting kinetochore protein)
